SEMA4A
Homo sapiens, CM4AI KOLF21J CRISPRi Gene Perturbation Atlas, Harmonizome

Up-regulated genes (243):
CHRM1 CA9 PALMD IRX4 ASCL5 SMYD3 FAM110D PATE4 ADRB2 XKR8 DBH NPPB SLC36A2 ADGRF4 GOLGA8N C20orf144 MLLT6 NPPA TLCD2 SOX5 LRRC63 MLANA H1-6 LOC122319696 MUC6
DRICH1 PTCRA FAM91A1 SPRED2 PPP1R14C TBXT RP2 SERPINB11 ETV7 RIPPLY2 SLC22A9 TEX12 TMEM176B DEFB109B WNT9B CEP295NL SLC38A11 COL19A1 RHOG FOXI2 TTC9B SYNE3 PGR NCF2 CLN6
GDPD3 ADAMTSL2 GRK7 RNF182 YY2 GUCY2F HSPB9 CSF1R SYCP1 HLX KRT23 IRF7 CLPS FBXO47 FCRLB H3C13 GRIN2A MMP21 SLC22A11 STAP1 NOTCH2NLR OR56B2 CCDC121 JSRP1 CREB3L3
ZNF518A DCAF11 KIF19 NRROS SAMD11 CCDC87 FSCN2 SUN3 LOC124902436 LILRA4 PMP2 ACOT1 CD1C POP4 DCBLD1 CGB3 CACNA1G COX7B2 CLK3 TNR PCDHA3 GK5 ARSF HGF LGALS2
SH2D7 ZC3H11D IL16 SPATA2L OR1C1 SPRR2F HUS1B TGM7 DRC5 CPA4 AQP1 HNF1A HNRNPUL1 SLC7A9 IL2RA SLC46A3 NIPAL4 GOLGA8M STAT2 FOXD1 GLUD2 ARPC5L ADAMTS7 SPEM3 LMX1A
CYP26B1 WFDC10A OOSP1 AVIL LPAR5 NFKBIL1 NDP UBAP2 CPLX3 RNASE6 HHLA2 PEBP1 GRK1 GUCA1C CFB IL22RA1 LIX1 PTGES PRR35 CDK5R2 TMEM191B ERG FUT9 DPP8 SLAMF7
AFG1L APBB1IP GOLGA6B CXorf65 LRRC53 AMTN CADM2 MMP20 GSTT4 TRPM8 EEF2KMT C11orf65 SLC22A16 TGM3 COL17A1 PLEK2 SLX1A MYBPC3 KISS1R BOLA2 SMIM36 MIP CPHXL ARHGEF15 TMSB15A
C1orf105 LYRM7 MCCD1 GPHA2 KLK3 PLA1A ABCA10 KLHL1 TECRL ABCA6 NCAPD2 EDDM3A ADAM7 LOC114841035 SGSM1 ATOH1 ZACN IZUMO4 SEC61A1 MINDY4B PRSS21 KCNV1 STX11 NPSR1 DTWD2
GJD2 GLYATL1B NBPF12 XPNPEP2 KCNJ9 GIMAP7 ENSA GREB1 ZNF503 SLC26A9 RSAD2 TAS1R2 EXOSC10 TRIAP1 PRSS41 IL1R1 APOC4 SYTL4 FOXP3 DES RPS29 TRIM77 FAM120AOS PAPOLB DGKB
PCDHGA1 RLBP1 SCG2 ATP5MG HRCT1 RPEL1 TLX3 CLCF1 PODN COL27A1 TCP11 TM4SF20 MGAT4D ALDH1A3 ECM1 CNGB1 HP COQ7
